Organism: Homo sapiens
Source: Harmonizome dataset NIBR DRUG-seq U2OS MoA Box Gene Expression Profiles
Set type: drug perturbation
Association: gene-drug perturbation associations by differential expression of gene following drug perturbation
Measurement: gene expression by RNA-seq

Decreased expression (1):
PIAS4

Gene list: AB-17-ZZ77_0.01uM
Dose=0.01uM, Estradiol Valerate (Novartis, 13791)
Link: https://pubchem.ncbi.nlm.nih.gov/compound/13791
